# CPC014 MCF7 6H-rp1782780025-10.0

Organism: Homo sapiens
Source: Enrichr library LINCS L1000 Chem Pert
Set type: genes differentially expressed after treatment with a drug or compound
Resource: https://clue.io/

Up-regulated or higher (15):
- AKAP13 (A-kinase anchoring protein 13)
- AKT3 (AKT serine/threonine kinase 3)
- ANAPC5 (anaphase promoting complex subunit 5)
- AP1S1 (adaptor related protein complex 1 subunit sigma 1)
- API5 (apoptosis inhibitor 5)
- ARID4B (AT-rich interaction domain 4B)
- ASPN (asporin)
- BBIP1 (BBSome interacting protein 1)
- CENPN (centromere protein N)
- GJD2 (gap junction protein delta 2)
- GUF1 (GTP binding elongation factor GUF1)
- HESX1 (HESX homeobox 1)
- LRCH1 (leucine rich repeats and calponin homology domain containing 1)
- NUP188 (nucleoporin 188)
- TRIM13 (tripartite motif containing 13)

Down-regulated or lower (3):
- ARMH3 (armadillo like helical domain containing 3)
- TMA16 (translation machinery associated 16 homolog)
- MAN2B1 (mannosidase alpha class 2B member 1)
